Organism: Homo sapiens
Source: Enrichr library LINCS L1000 Chem Pert
Set type: genes differentially expressed after treatment with a drug or compound
Resource: https://clue.io/

Up-regulated or higher (48):
- AAK1 (AP2 associated kinase 1)
- AASS (aminoadipate-semialdehyde synthase)
- ADAR (adenosine deaminase RNA specific)
- ADIPOR1 (adiponectin receptor 1)
- AK2 (adenylate kinase 2)
- ANKRA2 (ankyrin repeat family A member 2)
- APEH (acylaminoacyl-peptide hydrolase)
- ATP2A3 (ATPase sarcoplasmic/endoplasmic reticulum Ca2+ transporting 3)
- BMP7 (bone morphogenetic protein 7)
- BTBD3 (BTB domain containing 3)
- CASP1 (caspase 1)
- CCDC81 (coiled-coil domain containing 81)
- CCNB1 (cyclin B1)
- CCT8L2 (chaperonin containing TCP1 subunit 8 like 2)
- CELF3 (CUGBP Elav-like family member 3)
- CHRM5 (cholinergic receptor muscarinic 5)
- CRB1 (crumbs cell polarity complex component 1)
- CYP3A43 (cytochrome P450 family 3 subfamily A member 43)
- DHX9 (DExH-box helicase 9)
- DKFZP434A062 (uncharacterized LOC26102)
- DNTTIP2 (deoxynucleotidyltransferase terminal interacting protein 2)
- EDEM3 (ER degradation enhancing alpha-mannosidase like protein 3)
- EFCAB11 (EF-hand calcium binding domain 11)
- EHD1 (EH domain containing 1)
- EIF1AX (eukaryotic translation initiation factor 1A X-linked)
- EIF4B (eukaryotic translation initiation factor 4B)
- EPAS1 (endothelial PAS domain protein 1)
- ESR1 (estrogen receptor 1)
- FPGS (folylpolyglutamate synthase)
- HNRNPH2 (heterogeneous nuclear ribonucleoprotein H2)
- IFNA2 (interferon alpha 2)
- IFT122 (intraflagellar transport 122)
- IGHM (immunoglobulin heavy constant mu)
- KAZALD1 (Kazal type serine peptidase inhibitor domain 1)
- LDB3 (LIM domain binding 3)
- MAP2K7 (mitogen-activated protein kinase kinase 7)
- METTL4 (methyltransferase 4, N6-adenosine)
- MYLK (myosin light chain kinase)
- NPAS1 (neuronal PAS domain protein 1)
- NQO2 (N-ribosyldihydronicotinamide:quinone dehydrogenase 2)
- PLAAT1 (phospholipase A and acyltransferase 1)
- PNLIPRP2 (pancreatic lipase related protein 2 (gene/pseudogene))
- PRX (periaxin)
- SLC35F6 (solute carrier family 35 member F6)
- STK10 (serine/threonine kinase 10)
- STX1A (syntaxin 1A)
- TNFAIP8 (TNF alpha induced protein 8)
- WASHC3 (WASH complex subunit 3)

Down-regulated or lower (22):
- API5 (apoptosis inhibitor 5)
- ART3 (ADP-ribosyltransferase 3 (inactive))
- ASB8 (ankyrin repeat and SOCS box containing 8)
- CAD (carbamoyl-phosphate synthetase 2, aspartate transcarbamylase, and dihydroorotase)
- CALU (calumenin)
- CCDC30 (coiled-coil domain containing 30)
- CD44 (CD44 molecule (IN blood group))
- CLCNKB (chloride voltage-gated channel Kb)
- CMPK1 (cytidine/uridine monophosphate kinase 1)
- CPNE3 (copine 3)
- CWH43 (cell wall biogenesis 43 C-terminal homolog)
- DEFB1 (defensin beta 1)
- DLEC1 (DLEC1 cilia and flagella associated protein)
- FGFR4 (fibroblast growth factor receptor 4)
- FZD2 (frizzled class receptor 2)
- GP9 (glycoprotein IX platelet)
- HAVCR1 (hepatitis A virus cellular receptor 1)
- KAZN (kazrin, periplakin interacting protein)
- MAGI1 (membrane associated guanylate kinase, WW and PDZ domain containing 1)
- PTPRF (protein tyrosine phosphatase receptor type F)
- RMC1 (regulator of MON1-CCZ1)
- UGDH (UDP-glucose 6-dehydrogenase)

Gene list: CPC017 HEPG2 6H-tyrphostin 47-10.0
